Organism: Homo sapiens
Source: Enrichr library LINCS L1000 Chem Pert Consensus Sigs
Set type: genes differentially expressed after treatment with a drug or compound
Resource: https://maayanlab.cloud/sigcom-lincs/#/Download

Up-regulated or higher (245):
CDA, FAM234B, ECHDC3, TSPAN12, PRG2, RFTN1, CEACAM5, ADH5, LGALSL, FGG, HAS2, PTGER2, CDCA3, SPINK2, NRN1, HPGD, RYBP, PSME3, SH3BP4, ADIPOQ, RNF130, DMD, CEACAM6, PEX3, NRP1,
PEX11B, NHP2, NANOG, UGP2, CGRRF1, G0S2, EDN1, MSH2, CYB5A, PAF1, GDI2, DHTKD1, LPIN1, APBB2, YME1L1, PLIN3, STEAP1B, SPATS2L, CISH, UXS1, MREG, CD59, SCEL, SORBS3, FLG,
CD200, FBLN5, CLTB, ANGPT1, PROM1, CAV2, CXCL14, SHB, LHFPL6, ZNF750, UBE2G2, ENO1, FGFR3, IL1R2, PLK1, PCOLCE2, TUBG1, POGLUT2, ORM1, PDLIM2, LRRFIP1, IARS2, FASN, COPS7A, ZNF589,
CEACAM1, RER1, FCER1A, PTGER3, PFKP, PLIN1, PPP1R3C, RBP4, CCNE2, PDZD2, NPTX1, GINS2, TFF1, EIF4A1, MPO, CNOT7, CEACAM8, F2RL1, KRT19, TRIM14, STK39, SRM, DPPA4, TPM4, AK4,
FABP4, FUS, FABP5, KRAS, GPX3, POU5F1B, SLC3A1, SORL1, ZWILCH, FSD1, PLPP3, HOOK1, PDZK1, LIN28A, TUBB4B, RBM47, LPL, SMARCA1, NPR3, NFKBIE, SORBS1, DNMT3B, UGCG, GCA, CRISP3,
TACSTD2, TMPRSS11E, GLDC, MDFIC, IKZF1, OSBPL1A, TNFRSF11B, TARBP1, RPS6KA2, SUV39H1, HILPDA, FGFBP1, TFPI2, RHOBTB3, ATF5, ITGA6, NLRP2, TYRP1, ELAVL1, ZNF165, NPY1R, SLC6A14, RBM3, KLF6, TEX10,
ALDH2, SRPX, CAV1, HOPX, RAB25, FOXG1, PLCXD1, CLDN10, VTI1B, CD34, APMAP, PLAC8, SMAD1, IL1B, CYTL1, PKP2, CST6, AZGP1, HPRT1, STK26, TCF21, PNMA1, DEFA4, FBXO11, SLC6A15,
CHST7, IL27RA, POLR3G, CCND2, UCHL1, HSPA2, SPDL1, SLC1A1, SF3B3, RBPMS, CRYM, PTPRZ1, OAT, CRELD2, MYB, MGLL, TFRC, SLCO4C1, BNC2, RRS1, CITED2, UPF2, TENT5A, GINS1, FABP7,
SCNN1A, ADH1B, FMO2, TNS1, CLC, ARHGAP25, SHCBP1, GATM, PLLP, CD164, L1TD1, ARMCX2, ANXA9, CRABP2, MSMB, POLR2I, EMP2, ESRP1, FAM50B, ATP5MC3, PBK, SDC2, CCNA2, RBMS1, ACKR1,
HLF, RPS6KA1, SOSTDC1, BSPRY, PLSCR1, AREG, BAALC, PPOX, CAMP, SPINK5, NOP16, SFRP1, CRCT1, HELLS, RGS1, PLOD2, TUBB2A, MMP8, MBP, TIMP4

Down-regulated or lower (243):
ABL1, ADIRF, AIF1, AIM2, ALDH1A2, ALDH4A1, AOAH, AOPEP, APLP2, APOC1, APOL1, ASRGL1, ASS1, ATP2B1, BAD, BANK1, C2, C3, CAPN2, CAST, CCN3, CCNB1IP1, CCNL2, CD14, CD3D,
CD55, CD86, CD8A, CD99, CDC25B, CDK5RAP3, CDK6, CDKN1C, CFB, CHGB, CHN2, CHRNA3, CHST15, CKMT2, CLCN4, CLGN, CLU, CNPY3, COCH, COL11A1, COL3A1, COX7A1, CRISPLD2, CSRP1, CTH,
CTSL, CX3CR1, CXCL9, CYBB, CYP2C9, CYP3A5, DBN1, DDAH2, DDIT3, DDIT4, DEFA5, DLX5, DMBT1, DMXL2, DNAJB1, DNAJC12, DNAJC6, DOK5, DST, DYNLRB1, EIF4A2, ENOPH1, ENTPD1, EPHX2, EVI2A,
EXT1, F13A1, FADS1, FBLN1, FBXO21, FGFR1, FKBP9, FOSL2, FTH1, GADD45B, GBP1, GBP2, GNG10, GSDMB, GZMA, GZMK, HBP1, HDAC4, HERPUD1, HLA-DMB, HLA-DOB, HMOX1, HSPA6, HSPA8, HSPH1,
ICAM2, ID1, IFI30, IL32, IPO13, IRS2, ITGAV, ITGB2, ITPR3, JAG1, JMJD1C, KCNN2, KCTD12, KIF1A, KLRK1, KRT14, KRT17, KRT7, KRT81, LAMA5, LBH, LEF1, LGR5, LSM5, LUM,
LYST, MAF, MAFB, MAGEA3, MAOB, MCOLN1, MDK, METRN, MID1, MKNK1, MMP7, MPPED2, MS4A1, MS4A6A, MT1E, MT1F, MT1G, MT1H, MT1HL1, MT1M, MT1X, MT2A, MXRA5, MXRA8, MYBPC1,
MYL1, MYL6B, MYOT, NAMPT, NDRG1, NEFM, NFE2L2, NKX3-1, NNMT, NPL, NSG2, NTRK2, NUPR1, OFD1, OLFM4, OSBPL10, PAN2, PCP4, PDE10A, PDE4D, PDGFRA, PELI2, PENK, PFKM, PGGHG,
PLA2G2A, PLAT, PLCB1, PLCB3, PLD3, PNMA8A, POU2AF1, PPFIBP2, PRAME, PRKCA, PSAP, PTK2, PTPRD, R3HDM2, RBFOX2, RELB, RGS4, RIN2, RRAS2, RTN2, SAT1, SERPINH1, SFRP4, SHC1, SHMT2,
SLC25A37, SLC25A4, SLC30A1, SLC38A2, SLC3A2, SNCG, SNX10, SORBS2, SPON2, SRC, SRGN, SS18L1, STIP1, STMN2, SYBU, SYT1, TBX3, TLR4, TMEM106C, TMEM176B, TNFAIP2, TNFSF10, TNNC2, TNNI1, TNNI2,
TNNT1, TPP1, TRAPPC3, TRIB3, TRIM8, TXNIP, TXNRD1, UBE2D1, UCP2, VAT1, VCAN, VEGFA, XPOT, ZBTB10, ZFPM2, ZNF266, ZNF423, ZNF652

Gene list: NK42-I-109-1
